Organism: Homo sapiens
Source: Harmonizome dataset CM4AI KOLF21J CRISPRi Gene Perturbation Atlas
Set type: gene perturbation
Association: gene-gene perturbation associations by differential expression of gene A following perturbation of gene B
Measurement: gene expression by RNA-seq

Increased expression (282):
NDRG1, CELF6, PRICKLE4, CD163, HES7, GRXCR2, MRPL51, CCDC68, GJB3, LRRC53, UCP1, ASB12, FAM86B2, SLC5A9, CARD18, GJA4, FAM187B, HMGCLL1, UPK3B, IL4I1, SLC6A18, SOX7, MYBPHL, NOTO, CEMP1,
PARP3, DNAJC5G, SLC39A5, SLC9C2, SLC5A11, ETV7, ACY3, MYL7, PRR22, SERTM1, SLC22A6, SPAG6, TIE1, PRSS21, CD3E, PASD1, LPO, REM2, VCX, TRPV3, TDRD9, MS4A18, TNS4, RGPD4, PARP10,
ZNF324B, LGR6, MUC1, LBX2, VSX1, RNF133, IL17B, KLHL34, SPATA31H1, OPRM1, VN1R1, SIM1, STMN4, POM121L2, FIMP1, C9orf43, IQCF1, PROC, NHLH1, BDKRB1, FCMR, TMOD4, STING1, DRC3, LHFPL7,
GLYATL1B, UBE2L5, SEPTIN12, H4C13, RNF227, CFAP100, VPS50, MATCAP2, SMIM38, LOC122539214, GRAP, REP15, GATA4, TPTE, GGACT, SCRT1, FAM178B, NXPE4, SPMIP9, ZNF436, IZUMO4, RGS9BP, OR2A25, ERAS, FAM3D,
RUNX3, PIWIL2, SLC22A1, ZBTB20, TUBA4B, CNTN6, HNF1B, COX8C, GDF9, C9, ALG10B, SBSN, CCR7, GJD3, ZNF99, CLEC9A, SPATA9, ILDR2, CHRFAM7A, ASTL, TEX11, CATIP, P2RX7, ANKS4B, ELN,
CIDEA, AMN, RBM20, UTS2R, TBX1, BOLL, SVOP, HSPB2, FCN3, AGXT2, TMEM139, G0S2, DGCR6, RSPH10B, ODF4, WFDC6, HPD, FAM209A, CPA4, MAB21L3, HHATL, BTNL2, APBB1IP, DRD5, SHOX2,
OXGR1, GABRB1, DRD3, EFCAB9, THTPA, SNX31, AZIN2, MAPK8IP2, OR13G1, LRRC25, LHX8, MMP12, SLC38A8, ENTPD8, SNTN, UBXN10, NKX6-3, SDSL, MYADML2, CLNK, MZB1, IL32, LIF, TNS2, PPP1R27,
PPP1R3A, PPP1R3C, ZBED6, SYTL4, CDH17, PRAM1, PLGLB2, NUTM2A, SCNN1B, PSORS1C2, SCN3B, PRPH2, SCD5, INSM1, OR14A16, ACTR3C, POTEF, SPATA1, HLA-A, ARC, XPNPEP3, KCNQ3, HDAC10, RBPMS, USP7,
POLR3K, INIP, EFCAB6, ZMAT3, CDC26, RABIF, DENND1A, LHFPL4, ABCF1, CA9, GUCY2C, DHDH, ADARB2, GDA, SCN2A, CDC42EP5, NEIL2, CREB3L1, PPP3CA, PTGFRN, RBM45, ZNF599, LMTK2, MSH4, TATDN3,
ABCF2, RALGPS2, PLPBP, EIF2B3, FAIM, ATP8B4, NYAP1, ONECUT1, PTPN7, MLKL, ANGEL2, BBS9, RRP7A, ATP9B, BOD1, DTWD1, LMNB2, TAF2, PLCB1, PSMA3, TMEM8B, RPL37A, PON2, POLR1F, HYI,
SLC2A11, SLC39A4, LRP3, USP5, PRDM1, F2RL2, CYP7B1, RTN4R, SUMO4, BEAN1, SCUBE2, ZNF404, APOA1, SLC12A1, UCMA, RPS3A, POLR2I, EFCAB10, CELF2, TPBG, RPL28, SAP30, PI4K2B, CCDC50, ECHDC2,
ZKSCAN8, TMSB15A, APIP, MCPH1, WWC3, HSPA13, MRPS35

Decreased expression (112):
- PARP9 (poly(ADP-ribose) polymerase family member 9)
- PWWP2B (PWWP domain containing 2B)
- ZC3H11A (zinc finger CCCH-type containing 11A)
- OTOA (otoancorin)
- HCFC2 (host cell factor C2)
- CPSF7 (cleavage and polyadenylation specific factor 7)
- SGCZ (sarcoglycan zeta)
- ITLN2 (intelectin 2)
- SAMD1 (sterile alpha motif domain containing 1)
- TRAM1 (translocation associated membrane protein 1)
- PROKR2 (prokineticin receptor 2)
- HFM1 (helicase for meiosis 1)
- TTLL11 (tubulin tyrosine ligase like 11)
- TSSK6 (testis specific serine kinase 6)
- LRRC36 (leucine rich repeat containing 36)
- ACTG2 (actin gamma 2, smooth muscle)
- MITF (melanocyte inducing transcription factor)
- DAND5 (DAN domain BMP antagonist family member 5)
- TCEAL1 (transcription elongation factor A like 1)
- BHLHE40 (basic helix-loop-helix family member e40)
- TSKS (testis specific serine kinase substrate)
- SIK1 (salt inducible kinase 1)
- SHD (Src homology 2 domain containing transforming protein D)
- MEOX2 (mesenchyme homeobox 2)
- CATSPERD (catsper channel auxiliary subunit delta)
- ZNF600 (zinc finger protein 600)
- ELOVL2 (ELOVL fatty acid elongase 2)
- EFNB1 (ephrin B1)
- CTSO (cathepsin O)
- SLC49A3 (solute carrier family 49 member 3)
- KCNA3 (potassium voltage-gated channel subfamily A member 3)
- PVALEF (parvalbumin like EF-hand containing)
- ART3 (ADP-ribosyltransferase 3 (inactive))
- MLANA (melan-A)
- SFRP5 (secreted frizzled related protein 5)
- C1orf167 (chromosome 1 open reading frame 167)
- HAPLN1 (hyaluronan and proteoglycan link protein 1)
- RUMY3 (RUMY family member 3)
- GPR87 (G protein-coupled receptor 87)
- DRD4 (dopamine receptor D4)
- PGLYRP1 (peptidoglycan recognition protein 1)
- MRAP2 (melanocortin 2 receptor accessory protein 2)
- SEPSECS (Sep (O-phosphoserine) tRNA:Sec (selenocysteine) tRNA synthase)
- INAVA (innate immunity activator)
- SHF (Src homology 2 domain containing F)
- FRRS1L (ferric chelate reductase 1 like)
- FIS1 (fission, mitochondrial 1)
- GCC1 (GRIP and coiled-coil domain containing 1)
- CACNG5 (calcium voltage-gated channel auxiliary subunit gamma 5)
- TP53TG5 (TP53 target 5)
- NPIPB12 (nuclear pore complex interacting protein family member B12)
- SLC25A35 (solute carrier family 25 member 35)
- MUC4 (mucin 4, cell surface associated)
- ZBTB10 (zinc finger and BTB domain containing 10)
- EMC2 (ER membrane protein complex subunit 2)
- HTRA2 (HtrA serine peptidase 2)
- ARHGAP17 (Rho GTPase activating protein 17)
- ACVR1B (activin A receptor type 1B)
- PPAN (peter pan homolog)
- CSRNP3 (cysteine and serine rich nuclear protein 3)
- NEIL1 (nei like DNA glycosylase 1)
- NLRC5 (NLR family CARD domain containing 5)
- SCIMP (SLP adaptor and CSK interacting membrane protein)
- MAPKAPK5 (MAPK activated protein kinase 5)
- BMAL2 (basic helix-loop-helix ARNT like 2)
- PRKCB (protein kinase C beta)
- SCCPDH (saccharopine dehydrogenase (putative))
- PTPN6 (protein tyrosine phosphatase non-receptor type 6)
- C2orf68 (chromosome 2 open reading frame 68)
- VPS9D1 (VPS9 domain containing 1)
- PPP2R2C (protein phosphatase 2 regulatory subunit Bgamma)
- RNF187 (ring finger protein 187)
- MAP7D2 (MAP7 domain containing 2)
- RELL2 (RELT like 2)
- PSPC1 (paraspeckle component 1)
- ZNF57 (zinc finger protein 57)
- MIER1 (MIER1 transcriptional regulator)
- LACTB (lactamase beta)
- SAP130 (Sin3A associated protein 130)
- NTMT1 (N-terminal Xaa-Pro-Lys N-methyltransferase 1)
- APCDD1L (APC down-regulated 1 like)
- CLUH (CLUH binding protein of NUMT mRNA)
- IPO4 (importin 4)
- HK1 (hexokinase 1)
- FBP1 (fructose-bisphosphatase 1)
- CFAP70 (cilia and flagella associated protein 70)
- KALRN (kalirin RhoGEF kinase)
- RETREG3 (reticulophagy regulator family member 3)
- VPS33A (VPS33A core subunit of CORVET and HOPS complexes)
- GAS2L3 (growth arrest specific 2 like 3)
- R3HDM1 (R3H domain containing 1)
- DCLRE1A (DNA cross-link repair 1A)
- RBM34 (RNA binding motif protein 34)
- ASGR1 (asialoglycoprotein receptor 1)
- WNT9A (Wnt family member 9A)
- OSBPL8 (oxysterol binding protein like 8)
- CEP192 (centrosomal protein 192)
- GNG11 (G protein subunit gamma 11)
- RPS21 (ribosomal protein S21)
- STAM2 (signal transducing adaptor molecule 2)
- AAMDC (adipogenesis associated Mth938 domain containing)
- ZNF335 (zinc finger protein 335)
- UBL3 (ubiquitin like 3)
- RAPGEF5 (Rap guanine nucleotide exchange factor 5)
- PI4KA (phosphatidylinositol 4-kinase alpha)
- BCLAF3 (BCLAF1 and THRAP3 family member 3)
- SMO (smoothened, frizzled class receptor)
- TSC22D1 (TSC22 domain family member 1)
- PURA (purine rich element binding protein A)
- FLOT2 (flotillin 2)
- OBI1 (ORC ubiquitin ligase 1)
- PBK (PDZ binding kinase)

Gene list: CSTF2T
cleavage stimulation factor, 3' pre-RNA, subunit 2, 64kDa, tau variant.  (NCBI Entrez Gene Database, 23283)
